Organism: Homo sapiens
Source: Enrichr library HDSigDB Human 2021
Set type: gene signatures collected for Huntington's disease research
Resource: https://www.hdinhd.org/

Genes (846):
A3GALT2, AAGAB, ABCA9, ABHD6, ABL2, ACAP2, ACER2, ACIN1, ACLY, ACVR1, ADAM19, ADAM8, ADAP2, ADGRA1, ADORA1, AHCTF1, AHSA2P, AJAP1, AK4, AK4P3, ALDH18A1, ALKBH1, ALKBH5, ANKHD1, ANKHD1-EIF4EBP3,
ANKRD17, ANKRD26, ANKRD33B, ANKRD52, ANKRD53, ANKRD6, ANKS1A, ANXA11, APEX2, ARC, ARHGAP25, ARHGAP35, ARHGEF3, ARHGEF5, ARHGEF7, ARID3B, ARID5A, ARID5B, ARK2C, ARL4D, ARL5B, ASAP2, ATCAY, ATMIN, ATP7A,
ATRIP, ATXN2, ATXN7, AUTS2, B4GALT5, BAHD1, BAIAP2, BANP, BAZ1A, BAZ1B, BCL11A, BCL11B, BCL2, BCL2L13, BCL6, BCOR, BCORL1, BCR, BDNF, BDP1, BFAR, BHLHE40, BICD2, BLNK, BRAP,
BRD4, BRPF1, BTAF1, BYSL, C2CD3, CABP4, CACNB1, CALHM2, CAMK1G, CAMKK1, CAMSAP1, CASC3, CBFA2T3, CBL, CCAR1, CCDC117, CCDC134, CCDC137, CCDC6, CCDC92B, CCDC93, CCN4, CCND2, CCNF, CCNK,
CCNT2, CCPG1, CDC37L1, CDC42SE1, CDK13, CDKN1A, CDS1, CDYL2, CEP170, CEP350, CERK, CFP, CHD1, CHD4, CHD9, CHFR, CHKA, CHORDC1, CHRM1, CHRM4, CHTF8, CIAPIN1, CIITA, CISH, CLEC16A,
CLIP1, CLN8, CLSTN3, CMIP, CMKLR1, CNNM1, CNOT12, CNOT6L, CNST, COQ10B, CORO2A, CPEB3, CRAMP1, CRELD2, CREM, CRIP3, CRKL, CRY1, CRY2, CSNK1D, CSRNP1, CTDP1, CTNND1, CTTN, CTTNBP2NL,
CYP51A1, CYS1, DACT1, DAGLA, DAPK1, DCAF1, DCAF5, DDI2, DEDD, DENND11, DEPP1, DERPC, DFFA, DGKD, DHX33, DHX8, DIO2, DKK3, DLC1, DLST, DNAJB1, DNAJB5, DNAJC1, DNAJC21, DNAJC28,
DNAJC3, DNASE1L2, DOK3, DOK4, DPF1, DPF2, DPY19L3, DRAM1, DTX4, DUSP11, DUSP14, DUSP3, DUSP4, DUSP5, DUSP6, DYRK3, E2F4, EBNA1BP2, ECE1, ECPAS, EFNA3, EFNB1, EGR1, EGR2, EGR3,
EIF3B, EIF4EBP2, ELOVL6, EML4, EMSY, EMX2, ENTPD7, EP300, EPHA10, EPHB3, ERCC6, ERICH1, ERRFI1, ETS2, ETV3, ETV5, EXOC8, EYA3, F2RL2, FAM13B, FAM13C, FAM161B, FAM167A, FAM171A1, FAM222B,
FAM234B, FAM43B, FAM53B, FASTKD5, FBXO42, FGD6, FGF5, FHIP1B, FHIP2A, FITM2, FLRT1, FLT3, FMNL1, FNBP1L, FNDC8, FOSB, FOSL2, FOXJ2, FOXK1, FOXK2, FRMD6, FXR1, GADD45A, GAK, GALNT7,
GALNT9, GCNT2, GEMIN5, GFOD1, GGA3, GIMAP6, GMPPB, GOLGA3, GPAT4, GPATCH1, GPATCH2L, GPATCH8, GPR3, GPR68, GRAMD1B, GRAMD4, GSE1, GUCA1B, HCFC2, HEATR1, HECTD2, HIF1AN, HIPK1, HIRIP3, HIVEP1,
HIVEP2, HIVEP3, HLF, HM13, HMGXB3, HMOX1, HNRNPF, HOMER1, HOOK3, HPS5, HRH1, HS6ST1, HSPA5, HSPB1, HTR1B, HYOU1, ICMT, IER3, IER5, IFFO2, IGSF9B, IKBKB, IL16, IL17RA, IL18BP,
IL34, IL6R, ILF3, IMPG2, INA, ING1, INKA2, INSYN2A, INTS10, INTS3, INTS8, IPMK, IPPK, IQCJ-SCHIP1, IRF2, IRF9, IRGQ, IRS2, ITGA10, ITPKC, ITSN1, IVNS1ABP, JADE2, JAK2, JARID2,
JCAD, JDP2, JMJD1C, JMJD6, KANSL1, KANSL2, KANSL3, KCNB1, KCNF1, KCNG1, KCNJ12, KCNJ18, KCTD20, KCTD21, KDM2A, KDM3A, KDM5B, KDM5C, KDM5D, KDM6B, KDM7A, KHDC3L, KIAA0232, KIAA0408, KIAA1549,
KIAA1671, KLF10, KLF4, KLF9, KLHL18, KLHL25, KLHL3, KMT5A, LARP1, LATS2, LENG1, LINS1, LMAN2, LONRF1, LPIN2, LRCH3, LRP8, LRRC59, LRRC7, LRRC75A, LRRC8C, LRTM2, LSM11, LTN1, LUZP1,
LZTS1, MADD, MAFF, MALL, MAMDC4, MAMLD1, MANF, MAP2K3, MAP3K12, MAP3K13, MAP3K14, MAP3K8, MAPK11, MAPK14, MAPK1IP1L, MAPK4, MAPK6, MAPKAPK2, MARCHF11, MARK1, MARK3, MAST3, MAT2A, MCF2L, MCL1,
MCMBP, MDGA1, MDN1, MEAF6, MED13, MED20, MEF2D, MEST, METTL16, METTL3, MFAP3, MFHAS1, MGAT4A, MICAL2, MIDN, MIR124-1HG, MIR27B, MIR377, MIR409, MIR496, MIR541, MLEC, MLXIP, MMP23B, MMP24,
MN1, MOB3A, MOK, MON2, MPP2, MPP3, MRAS, MRM3, MRPS6, MRTFB, MSRB3, MTCL1, MTF1, MTMR12, MTMR4, MTRR, MTUS2, MXD1, MXD3, MXI1, MYH9, MYRIP, N4BP1, N4BP2L2, NAA16,
NAA25, NAB2, NARF, NCOA3, NCOA5, NDEL1, NECTIN1, NEDD4L, NEDD9, NEFH, NES, NEURL1B, NFX1, NIBAN2, NIN, NIPBL, NKTR, NLGN3, NMRK2, NMT2, NOC3L, NOL4L, NOLC1, NOMO1, NOMO2,
NOMO3, NOP2, NOPCHAP1, NOSTRIN, NOXRED1, NPLOC4, NPTX1, NR2E1, NR4A3, NR6A1, NRP1, NSD3, NT5DC3, NUAK1, NUMB, NUP153, NUP58, NUP62, NXF1, OPA3, OPRD1, OSBPL11, OSBPL3, OSMR, OTUB2,
P4HA1, P4HA2, PAG1, PALM2AKAP2, PANK1, PAPOLA, PARP1, PCDH1, PCGF3, PCSK1, PDE2A, PDE4A, PDE4DIP, PDE7A, PDGFB, PDIA4, PDP1, PEAK1, PER1, PER2, PEX26, PEX5, PFKFB3, PFKP, PGBD5,
PHF21B, PHF3, PHF8, PIK3C2A, PIK3C2B, PIM2, PIP4K2B, PIP4K2C, PIP5K1A, PKNOX1, PLAT, PLAUR, PLCL2, PLEKHG4, PLEKHM1, PLK3, POM121, POM121B, POM121C, POP1, PPEF2, PPP1R12A, PPP1R13B, PPP1R15B, PPP1R3C,
PPP1R3D, PPP2R1B, PPP2R5D, PPP6R1, PPRC1, PRAG1, PRDM15, PRDM2, PRICKLE1, PRICKLE2, PRKAB2, PRKAR2A, PRKCG, PRKD2, PROSER3, PRPF3, PRPF6, PRSS53, PSEN1, PTCD1, PTGFRN, PTPN1, PTPN12, PTPN2, PTPN9,
PTPRJ, PVR, PXK, PYGO2, R3HDM2, RAB15, RAB43, RAB4A, RALBP1, RANBP10, RAPH1, RARA, RASSF5, RAVER2, RBFOX2, RBM12, RBM3, RBM4, RCAN1, RCOR1, RERE, RETREG3, REXO4, RHOBTB2, RHPN2,
RHPN2P1, RIC1, RILPL1, RIMS4, RIPOR1, RNF121, RNF169, RNF19A, RNF216, RNF217, RNF24, RRP12, RRP1B, RSPRY1, RTL5, RUBCN, RUNDC1, SAP130, SAP30, SBK1, SCAF8, SCHIP1, SDF2L1, SEC14L2, SEC24B,
SEC31A, SEC61A1, SEL1L3, SEPTIN8, SEPTIN9, SERAC1, SERINC2, SERPINB8, SERTAD1, SETD1B, SETD7, SETDB1, SEZ6L, SF3A1, SF3B3, SFPQ, SFXN3, SGSM1, SH2D5, SH3BP1, SH3BP5, SH3PXD2B, SH3RF1, SHISA7, SHISAL1,
SHKBP1, SIK1, SIK2, SIPA1L2, SIX4, SKIL, SLC15A4, SLC1A1, SLC20A1, SLC25A25, SLC25A42, SLC25A44, SLC2A14, SLC2A3, SLC35E1, SLC36A1, SLC39A14, SLC39A2, SLC41A1, SLC5A3, SLC66A1, SLC66A2, SLC6A17, SLC7A1, SLCO2B1,
SLFN5, SLX4, SMAD1, SMAD3, SMAD7, SMG1, SMG7, SMPD3, SMURF1, SNAP23, SNAP29, SNTB2, SNX30, SOAT1, SOCS7, SOWAHB, SOX11, SOX8, SPAG1, SPATA2L, SPEN, SPRED1, SPRED2, SPRED3, SPRING1,
SPRY4, SPTY2D1, SRF, SRPK1, SRPRA, SRRM4, SSH2, SSTR2, ST8SIA5, STAB1, STAT3, STAU1, STK35, STK36, STK38L, STK4, STK40, STOX2, SURF6, SUSD6, SYNJ2, SYNPO, SYT13, TACC1, TADA2B,
TAF3, TAF4, TAMALIN, TASOR2, TBC1D1, TBC1D2, TBL2, TBX6, TDP1, TENT4A, TENT5A, TET3, TEX2, TFDP1, TFDP3, TGFB3, TGFBR1, TIPARP, TJP1, TLE3, TM6SF2, TMCC1, TMEM11, TMEM120B, TMEM121B,
TMEM178A, TMEM215, TMEM252, TMOD3, TMT1A, TNFAIP6, TNFRSF12A, TNFRSF21, TNFRSF25, TOP1, TOR1B, TP53INP2, TRAF2, TRAF3, TRAK1, TRAPPC10, TRIB1, TRIB2, TRIM16, TRIM16L, TRIM9, TRIO, TSPAN31, TTLL3, TUB,
TUBA4A, TUT1, TXLNA, TXNRD1, UBA6, UBN1, UBN2, UBR5, UBTD2, UCK2, UHRF2, UNC119B, UNC79, UPK1A, URB2, USP10, USP28, USP31, USP4, USP53, UTP14A, UTP14C, UTP25, VASN, VEGFA,
VIPR1, WDCP, WDR20, WIPF2, XBP1, YLPM1, ZBED6, ZBTB11, ZBTB16, ZBTB2, ZBTB4, ZBTB40, ZBTB46, ZC3H11A, ZC3H11B, ZC3H13, ZCCHC8, ZDBF2, ZDHHC5, ZFYVE1, ZHX2, ZHX3, ZKSCAN3, ZKSCAN4, ZMYM1,
ZMYND8, ZNF106, ZNF12, ZNF169, ZNF180, ZNF189, ZNF236, ZNF274, ZNF324, ZNF324B, ZNF366, ZNF397, ZNF516, ZNF592, ZNF609, ZNF800, ZNFX1, ZNRF1, ZSCAN22, ZSWIM4, ZSWIM6

Gene list: Cortex RNA M14 Module (Cyan) PMID26900923
Study: PMID:26900923
